# O-Glcnac Transferase Renders Cdk9 GSE116778 3

Organism: Homo sapiens
Source: Enrichr library RNAseq Automatic GEO Signatures Human
Set type: genes differentially expressed between conditions of a GEO RNA-seq study

Up-regulated or higher (250):
RSRP1, CCDC144BP, AC240274.1, ARHGAP4, ARHGAP42P2, TMEM106B, S100P, B3GALT4, RNASE4, ZBTB20, NPTXR, PFKFB4, AF011889.5, ARHGEF2, CALCOCO1, COL16A1, SYVN1, CYBA, MIA2, HMGCR, GPX8, NBPF3, CYP1A1, ATP6AP1L, CREB3L2,
CHRNA2, ADRA2A, C12orf76, AHNAK, BAIAP2, BBC3, HMGCS1, H2AC15, RP11-504P24.3, SLC7A11, PNPLA7, PZP2P, TMEM79, ADM2, FMNL1, ZSCAN18, HSF4, TENM1, MYO15B, KCTD7, CREBRF, CRACR2B, LDLR, PCSK5, TRIM52,
SLC33A1, GTF2IP20, DMGDH, EME2, ATF3, PKD1, CTD-2583A14.9, NEBL, MVD, AZGP1, ZNF10, BEST1, TTLL3, ARSG, TBC1D10C, DERL3, FUT3, FAM221A, BAIAP3, RP11-111M22.2, LTF, THSD4, NPIPB5, ZFP28, CTB-16J4.1,
PTCH1, SSPOP, SNX18P2, SEL1L, IQGAP3, ACLY, ZNF789, POTEF, RP11-206L10.2, SNAP23P1, INO80B-WBP1, GTF2IP13, IQCN, RAB6C, SCAND2P, TRIB3, FER1L6, GOLGA8B, RP5-966M1.6, RP11-958N24.1, MLPH, SEC24D, ANG, ATXN1, ANO7,
CYP4F62P, THBS3, SLC2A11, LBHD1, DQX1, CASKIN1, CSAD, LSS, MST1, NPDC1, COXFA4L2, AC009022.1, EFHC1, USP32P2, TLCD5, SLC1A4, ALG10B, CFAP70, PHC1, FAM231D, STAG3L5P, ADAMTS13, NBPF20, FGL1, RP11-810K23.9,
CTBS, CYP4F27P, SLC6A9, SLC25A29, MNMIP1, TTC39B, L3MBTL1, PLPP5, YPEL1, RP11-460E7.8, RP11-810K23.10, ZFHX2, DUOX1, SLC25A27, NIBAN1, NUCB2, ACAD11, FGF23, VEGFA, SLC2A6, DNAJB9, NEK8, FOXN4, PCK2, SCNN1D,
FAR2P1, PTPRM, KLHL24, LRP1, XXBAC-BPG248L24.10, STAT2, TMEM44, PRSS16, PABPC1L, ABTB1, C1QTNF6, TSPOAP1, SLC25A36, MR1, GDF15, BSN, FAR2P4, RAB39B, HSPA13, GOLGA8A, GOLGA6L9, MDGA1, PLEKHG4, ENG, CEMIP,
LLNLF-173C4.2, DCST2, FICD, CCDC14, MVK, CYP4F30P, CFLAR, MTHFR, NBPF1, SYTL1, SPATC1, SERPINA3, APBB3, ATP8A1, NPIPA1, RP11-1070B7.1, GTF2IRD2, RETSAT, MAP3K12, EIF2AK3, RP11-1212A22.1, AL589743.1, TMEM39A, MSMO1, C20orf204,
ZMAT1, ARMC12, SLC45A3, ENO3, STAC3, LPIN1, PDE2A, RABL2A, CPLX1, ADAM1A, RP11-599B13.9, PILRB, SIGLEC10, FAR2P2, SARM1, SEPTIN14P2, CCDC150, TRIM66, RP11-949J7.8, ECHDC2, LRRC75B, ALOX12B, ACSS2, OFD1, OGT,
HSD17B7P2, SAT1, AL513122.1, ZNF345, IDI1, PFN1P2, SLC9D1, ST6GALNAC1, GTPBP2, NBPF15, CCPG1, ZNF300, RP11-496H1.1, PMEPA1, INSIG1, ZNF862, SH3YL1, PSCA, ZNF80, RP11-383G6.4, STEAP2, PSD, POTEI, TSPYL2, ZNF841

Down-regulated or lower (250):
MCM2, MTHFD1, ATP5MC3, BRDT, PAK1IP1, JPT1, BZW1P2, TIPIN, SNRPB, E2F3, NUCLEOLIN, NCAPH, KNOP1, BUB1B, ARHGDIA, YBX1, MRPL27, CACYBP, UTP11, NDUFAF2, POMP, CLSPN, CCT3, WDR43, MELK,
MCM8, HSP90AB1, YRDC, HELLS, GINS1, MRPL47, BZW2, VDAC1, POLR3K, CCT6A, OGA, MRPL18, GTPBP4, CISD3, GEMIN6, GPATCH4, MRPL15, BMS1, CDC25A, CDK1, ZWILCH, PKM, NOP16, PGAM5, UGT2B10,
LDHA, DNTTIP2, SRSF1, MRPL3, HSP90AA1, ARHGAP19, CTPS1, TDG, CCT4, LTV1, DCUN1D5, POLE3, VRK1, ZWINT, UBE2T, PCNA, PNP, RCC1, RP11-302B13.5, DHX9, NME1, AMER1, PSMC1, TUBG1, AC027682.1,
MCM6, TSR1, RP11-73M18.2, UQCRFS1, MRPL23, RANBP1, TUBB, CHPT1, BIRC5, PFDN2, NOL11, WDR3, AHSA1, TUBA4A, GLRX3, AIF1L, TOMM40, PPAN, CCDC117, IWS1, SYNCRIP, CSE1L, SRSF3, GAL, TARDBP,
C11orf98, GINS2, FAM216A, DSCC1, LSM2, FKBP4, EXO1, PPIF, EIF4E, DCTPP1, NUDC, AURKA, RUMY2, RP11-673C5.1, COA4, TUBA1B, MCM10, SLC25A13, BRIX1, GTF3A, RP11-108O10.8, FMC1-LUC7L2, MIPEP, CCDC86, IMP4,
NAA15, TOMM5, NDUFB3, MRPS18C, NOP58, RPL22L1, CKS2, UGT2B15, TRA2B, STRA13, ZC3H15, MAGEA2, SFXN1, HNRNPD, MRPS9, CDKN3, PRDX1, CBX2, ANLN, TRMT10C, LAD1, GNL2, E2F8, FAM133B, LYAR,
HNRNPAB, AK6, ALDH1B1, SP4, PLK2, GAR1, BCCIP, TCP1, PDSS1, SPAG5, EIF3CL, MARS2, PPP2R1B, SLIRP, TIMM23, TSR2, MRPS7, STIP1, NOP56, CCNB1, CYCS, XRCC5, FARSB, TFRC, HNRNPA3,
MRPS17, LRR1, DIAPH3, KPNA2, RRS1, CCT8, SMC4, SUCLG1, TK1, CCT7, APLN, CIAPIN1, MCM4, RUVBL1, MTCH2, CH17-39B16.1, ATG3, CORO1C, LEO1, COQ3, SRM, MCM7, SNRPG, HSPH1, NTMT1,
CCT5, TAGLN2, UTP20, SSBP1, RPL9, ODC1, DHRS2, TPI1, PTGES3, SNRPA1, PSMG1, TBCA, KLHL1, CHCHD3, FEN1, PSMD1, TIMM8B, HSPE1, AEN, NDUFS6, DHFR, SNRPF, VARS1, TUBB2A, HNRNPA2B1,
DHX15, DNASE2B, SHCBP1, RCC1L, PET117, PA2G4, NKRF, LDHB, SACK1D, TIMM21, CCT2, FTSJ3, HNRNPM, VDR, SNRPE, ALAS1, AC243687.1, MRTO4, GMNN, TCOF1, MRPS28, TUBA1C, PARP1, GUSBP1, SLC29A1

Study: GSE116778
